# Dysregulates Neighboring Galnt17 Auts2 GSE132684 4

Organism: Mus musculus
Source: Enrichr library RNAseq Automatic GEO Signatures Mouse
Set type: genes differentially expressed between conditions of a GEO RNA-seq study

Up-regulated or higher (250):
2900026A02Rik, Abr, Acsl5, Actr3b, Adcy2, Add2, Adgrb1, Adra1d, Agap2, Ak5, Ankrd33b, Ankrd45, Ap1s1, Aplp1, Arf3, Arhgef17, Arhgef25, Arhgef28, Arhgef4, B3gat1, Bcl11b, Begain, Bok, Btbd9, C1ql3,
Cabp7, Hpca, Cacna1h, Cacnb1, Cacng3, Cacng8, Caly, Camk1d, Camk2a, Camkk1, Camkv, Cap2, Cbarp, Celf5, Chd5, Chn1, Chrm1, Chrm3, Chst1, Clstn2, Clvs2, Cnih2, Cnih3, Cpne4, Cpne6,
Cpne7, Cracdl, Creg2, Crtac1, Crym, Ctxn1, Ctxnd1, Cx3cl1, D430019H16Rik, Dact3, Dapk1, Dbpht2, Ddn, Dgkb, Dkk3, Dlgap2, Dmtn, Efna3, Elfn2, Enc1, Entrep2, Epha4, Epha6, Epha7, Ephb6,
Erc2, Fam131a, Fam163b, Fbxl16, Fbxo31, Fbxo34, Fgf13, Fhl2, Fibcd1, Foxg1, Gaa, Gabarapl1, Gabrb1, Galnt16, Git1, Gng7, Gpr161, Gpr26, Grhl1, Grin2b, Grm5, Hipk4, Hpcal4, Hs3st4, Icam5,
Igfbp4, Il34, Ildr2, Iqgap2, Itm2c, Jade2, Kalrn, Kcnab2, Kcnb1, Kcnh3, Kcnip2, Kcnj4, Kcnq2, Kcnq3, Kcnq5, Kctd13, Kctd4, Khdrbs3, Kifc2, Ksr1, Limd2, Lin7b, Lmo3, Lmo4, Lmo7,
Lrfn2, Lrrc7, Lrrtm1, Lrrtm4, Ly6h, Mal2, Map2k1, Mast3, Matk, Matn2, Mical2, Mlip, Mmd, Mmp17, Mpp2, Mpped1, Mrtfb, mt-Co2, Mt3, Mtfp1, Myo5b, Nat14, Ncald, Ncdn, Neto1,
Neurl1a, Neurod6, Ngef, Npy, Npy1r, Npy2r, Nr3c2, Nrgn, Nsf, Nsg2, Nsmf, Nt5dc3, Ntsr2, Pak6, Pcdh1, Pcdh20, Pcdh8, Pcdhgc5, Pcsk2, Pde1a, Pde2a, Pex5l, Pfkl, Phf24, Pkp2,
Pld3, Plekhg5, Plk2, Pnma8a, Pou3f1, Ppm1e, Prickle2, Prkar1b, Prkca, Prnp, Psd, Ptk2b, Ptpn3, Ptpn5, Ptprn, Ptprn2, Pwwp2b, Rab26, Rab40b, Rap2b, Rapgef2, Rapgef5, Rasal1, Rasd1, Rasgef1a,
Rasgrp1, Rasl10a, Rimbp2, Rin1, Cck, Rnf157, Ryr3, Scn3b, Septin9, Serpina3n, Sertm1, Sgsm2, Shisa7, Sipa1l1, Slc24a4, Gda, Slc30a3, Slc7a14, Slit1, Slitrk3, Slitrk5, Snph, Sort1, Sprn, St6galnac5,
Stk32c, Stum, Stx1a, Stxbp6, Svop, Syn2, Synj1, Synpo, Syt16, Syt17, Syt5, Tamalin, Tmem132b, Tmem151a, Tmem179, Tnfaip8l3, Trpc4, Uchl1, Unc5a, Vgf, Wdr17, Wfs1, Wipf3, Zfp365, Zfp831

Down-regulated or lower (250):
Abhd17b, Ablim1, Adam10, Adam22, Adamts18, Afap1l2, Akap12, Akap7, Alms1, Ank1, Appl2, Arf6, Arhgef7, Arl4a, Asph, Atl2, Atp2b2, Atrx, B3gnt5, Bicd1, Btbd3, Btg1, Ca10, Ca8, Cacna1g,
Cacnb4, Cacng2, Cadm3, Cadps2, Calb1, Calb2, Camk2d, Camk4, Cbln1, Cbln3, Ccar1, Ccdc50, Ccdc88a, Ccni, Cd24a, Cdkn1b, Cep126, Cep170, Cep76, Cerk, Chd7, Chn2, Chpt1, Clec2l, Clk1,
Cnksr3, Cnr1, Col23a1, Cux1, D430041D05Rik, Dact1, Dcx, Ddx3y, Dennd11, Dip2b, Dipk2a, Dner, Dnmt3a, Dpp10, Ebf1, Ednrb, Eif2s3y, Elavl4, Elovl2, En2, Epb41, Eps8, Erc1, Esrrg, Fabp7,
Fam107a, Fat1, Fem1c, Fgd4, Fmnl2, Fnbp1, Foxn2, Foxo3, Fubp1, Fut9, Gabra1, Gabrd, Galnt13, Galnt15, Garnl3, Gdf10, Glce, Gm28661, Gng13, Gria4, Grid2, Grm1, Grm4, H3f3a, H3f3b,
Hccs, Hif1a, Hpcal1, Hr, Id2, Igsf10, Igsf3, Inpp5a, Rif1, Itpr1, Jarid2, Kat2b, Kcng4, Kcnk3, Kdm5d, Kitl, LHFP, Lin7a, Lin7c, Lrp8, Lrrc8a, Luc7l3, Lurap1, Luzp2, Map3k1,
Mapk6, Marcks, Med13, Megf11, Mindy2, Mmp24, Mpp3, Mpp7, Msi2, Mtcl1, Mtcl2, Mtss1, Mtus1, Mybpc3, Myef2, Myt1, Neto2, Neurod1, Nfia, Nfib, Nkain1, Nova1, Nrep, Nrk, Ntm,
Ntn4, Nyap2, Olfm3, Optn, Pan3, Pax6, Paxbp1, Pcp2, Pcp4, Pde3a, Peli2, Phip, Pik3r3, Pkib, Plcb4, Plcxd2, Pld5, Plxnb2, Ppp1r14c, Ppp1r16b, Ppp1r17, Prpf38b, Ptch1, Ptma, Ptpn4,
Ptprr, Purb, Pvalb, Rc3h2, Reep3, Reln, Rev3l, Rflnb, Rfx7, Rgs8, Rnf152, Rnf19b, Ro60, Rock1, Rora, Rps6ka3, Sbk1, Sel1l3, Sema3a, Sema6a, Septin11, Sfpq, Sgpp2, Shank2, Shf,
Slc1a3, Slc22a4, Slc43a2, Slc4a4, Snrk, Sox4, Sparc, Spock3, Srgap2, St18, Steap2, Stk17b, Stmn2, Strip2, Strn3, Syt12, Syt2, Syt4, Syt9, Tbc1d16, Tbc1d4, Tenm1, Tet1, Tfap2b, Timp4,
Tmem229b, Tmpo, Tmsb10, Tmtc2, Top2b, Trmt9b, Trpm3, Tshz1, Tspan9, Ttll5, Txnip, Ube3a, Ubxn7, Unc13c, Usp3, Uty, Washc2, Zbtb46, Zfand5, Zfp266, Zfp521, Zic1, Zic2, Zic4, Zic5

Study: GSE132684
